Gene list: MASTL knockdown 96h HEPG2
Species: Homo sapiens
Database: Enrichr library L1000 Kinase and GPCR Perturbations
Set type: genes differentially expressed after knockdown, knockout, mutation or overexpression of the named gene
Resource: https://clue.io/

Up-regulated or higher (300):
PAX4, ANKRD36BP2, INHA, KHDRBS2, AGRP, DDX25, NYX, IPO8, CACNG1, RPRM, CHKA, CFHR2, OSGIN1, ARHGEF10, OMP, SEZ6L, CD209, DNAJC4, MAPK11, LOC100093698, DOC2A, RBKS, YY1, ARSF, EML2,
BRCC3, H3C8, SPAM1, P2RX2, GUCY1A2, PYGL, TBX10, FPR3, PYCR1, PRICKLE3, SFRP5, CABP2, HDAC6, GRM2, POLRMT, NAA80, VARS1, GAS8-AS1, TMCO6, ITGAX, UBQLN4, KIAA0319, GON4L, MAP3K13, EDA,
CIITA, CCT8L2, ZIM2, TNFRSF13B, NISCH, MFSD6, ATP4A, H3-4, SCN2B, SEMA3F, IL25, GIP, PPP2R2B, ARL4D, RFX1, DGCR6L, ATP8B3, LOC100505870, NEUROG3, ECM2, ZFR2, B9D2, ZNF175, JTB, KLK12,
PLSCR2, CC2D2B, GYG2, CDH15, ZNF675, CRISP2, OR10J1, IGSF9B, DR1, GPR137, USH2A, TFIP11, SHH, RPS14, GRIK3, CRHR1, NADSYN1, CRYBA4, ACKR5, DECR2, DHX34, MLLT1, NOL10, COL3A1, PCDHGA1,
OGT, TESK2, KRT5, MAGEC3, GRTP1, PRKD2, CELA2B, SUGP1, LRRC61, CA3, SPACA9, MAPK4, NLRP3, TNR, LRRC3, ZNF345, MUC6, FANCA, ACVRL1, CLDN18, PMS2P4, GNA14, PICK1, CYP2C18, HOXA6,
RBFA, NXT2, SRSF11, NAALAD2, RTL8A, MSI1, RPS6KA6, ZNF787, ONECUT1, UCP1, NPRL3, AGAP2, CTAG2, DDX41, SARDH, PDC, ZNF749, RALYL, FFAR3, ICOSLG, TAOK1, SLC4A3, FZD10, LZTS1, OR1E1,
VENTX, GUCY2F, TBCD, MIR600HG, CES3, CCDC134, ADGRV1, BTNL2, PCDH11Y, ZNF549, GRIK4, ADAM5, HCRTR1, DDX11, CHAD, LENEP, GGCX, CAPN5, NUP42, UFM1, SCARF1, DCHS1, ZNF446, MPST, CFLAR,
UBE2L6, CORT, NPIPB3, MLXIPL, LOC389906, TP53I11, DPYS, TBKBP1, MEGF8, KIF25, C8ORF60, EPB41L4A, OPRD1, CES1P1, PAPOLA, ATP5IF1, MGAT3, OR2C1, TACR2, ZNF821, ELP6, C19orf73, RASA3, RGS6, SYF2,
CPS1-IT1, STXBP5L, PHIP, UCN, ETV5, MEG3, KCTD3, RTEL1, OR10H2, RPS16, CD1D, GUCY2D, COLQ, RASSF4, PPP1R37, PPP1R2C, IBA57, ZNF225, HIVEP3, ANGEL1, CDH4, BNC1, SPIN2A, KIAA1654, C2orf72,
ZNF281, MST1, GLI2, SCN11A, CROCCP3, PHGDH, LILRP2, TTC23, KISS1, THOC7, USP2, ACHE, APOOL, LLPH, SLC26A1, FKBP6, CEP164, NT5DC3, TREM2, CLDN6, HTR4, P2RX3, SCIN, FCGR1A, XBP1,
ZNF711, SLC5A4, DLK2, OGFR, MILR1, YIF1B, ATPAF2, MC3R, CBX8, NBR2, VENTXP1, SLC6A2, ALX3, TAS2R3, HPGDS, DXO, TRIM10, LUZP2, ZNF667, KIF24, MS4A4A, KCNH1, PSMB9, TEC, PTGIR,
PBOV1, RAB6B, MOCS1, AGO4, SOCS7, MORC2, HCG9, MRPL11, SSTR3, PRPS1, HS6ST1, HMGN5, CELF3, GABRR1, NDUFS6, PCDHGA8, PRO2964, ALX4, ADRA1D, NGFR, CAMK4, OR11A1, LMTK2, MAML3, USP29

Down-regulated or lower (300):
ATP5MG, CNTNAP1, TEX10, ZIC4, NUP210, RPS12, COX11, MTHFSD, SLC30A9, ZNF143, STAM, TBC1D15, SLC7A6, ABHD5, OR5I1, TSR2, FBXL2, ZC4H2, CUBN, SLC24A1, TSLIG3A, USH1C, TERF2, H2BC3, ACSL6,
NDEL1, ANKMY1, MAP3K6, SLC25A14, USP8, POMT2, ADPRM, RFC2, CLCN3, VCP, CHD3, PLIN3, ASPH, FAM124B, CDC27, COLGALT1, MINK1, SLC39A1, MRPS7, PIGT, MC1R, RAB5A, GNG10, MTHFR, SSB,
TPM4, GPN3, ITCH, CLBA1, USP46, CLPB, PIGO, TRDMT1, RPS15A, SLC19A1, CHRNA10, CHMP2B, SLC12A3, GMEB1, DHTKD1, GPR107, SNTB2, ANKRD26, C13ORF41, MAGEC1, PIK3R4, PPIC, SLC9D1, TNFRSF21, KCNJ6,
OR7C1, PHF2, NUP107, ALKBH4, OVGP1, ZNF107, LILRA3, CLCC1, MYH11, EYA3, SETD4, IFT46, SLC2A1, SLC22A8, PPIA, COL4A4, WDFY3, RRAGB, CDC23, ATP13A2, SLC38A12, SOCS3, PSMD1, METTL18, ZFX,
NTSR1, RNF141, ABI1, ZNF639, ZNF189, POFUT2, BCAS2, VPS9D1, MFN1, SIAH2, PRPF18, SSH3, TRAPPC14, ERC2-IT1, ZC3H13, WBP4, CPED1, CNGB3, LRRC41, RRP1, RCN3, AZGP1P1, SMG6, KLHDC4, ACBD3,
RRAGA, MTPAP, AGPAT4, SYNGR3, MATN4, CHAF1B, SSPN, NFIL3, NKX6-1, NPY5R, OSBPL10, CYP7B1, SQSTM1, KIF1C, SIX5, ZNF506, GLP1R, VPS52, ROR2, RBBP7, ATP6V0D1, HSPA8, ORC5, CNPY3, TREX1,
TRMO, HOXB3, THBS1, ATAD3A, ARHGAP45, HSPG2, SMURF1, CRH, PIP5K1C, PSMB6, CRYGC, ZNF267, USP21, BMPR2, TRIM3, THADA, JMJD7, THEM6, NEDD4L, ATP13A3, GPX7, RPN1, KCTD9, RAB23, ATP6V1D,
OXSM, TLCD3A, TMEM176A, DLL3, PRPF39, IDH1, ASH1L, SLC22A2, FKTN, SACK1E, ANKS1A, WWP2, VPS4A, EXOG, TBL2, PGR, PCMT1, POMGNT1, CDK10, ADAM22, DLEU2, PPP3CB, SEC31B, ASB8, ANXA7,
COL4A2, STK3, VPS26C, HAND2, TBX4, C3AR1, DRG2, CHD7, BCL2L14, EPS8L3, DNAJB12, KDM4C, BORCS6, CLTA, GDF15, TCP11L1, ACTR1A, RPL21, HIF1A, NCBP3, MINDY3, PTPN18, C6orf47, ZNF197, HMHB1,
ILK, PRDM2, YWHAZ, MANBA, UBOX5, RIN1, SETD2, TOR3A, CETP, KMT5A, BTN2A3P, LACTB2, RPS24, TMF1, DPY19L1, MSRB1, ALS2CL, SEMA4F, IL1RAP, FAM149A, KCNG1, MBD5, KRT37, KIN, RPL32,
FBRS, PDK3, REST, HLA-DQB2, RAB7A, DLG1, HIPK3, SCFD1, GDAP2, LMO1, NDP, SENP5, MAP4K2, ANKH, FOXJ3, RTN4, SND1, TMEM50A, EVC, DMTN, FMO6P, S100A6, SEMA6B, ZNF85, NACC2,
EEF1A1, SRPX2, BBIP1, PLIN1, LMO7, IL11, MYL6, BACH1, PTPRS, RINT1, EPB41L2, FERRY3, SERPINF1, CDHR2, CEMIP2, LINC01711, SLC47A1, B4GALNT1, PIGK, HOXD9, NDRG3, ZNF484, AIMP1, QARS, NRF1
